Organism: Homo sapiens
Source: Enrichr library HDSigDB Human 2021
Set type: gene signatures collected for Huntington's disease research
Resource: https://www.hdinhd.org/

Genes (298):
ADAM23, ADCY1, ADPRHL1, AGFG2, AKAIN1, ALDOC, ANKRD33B, ANKS1B, ANO3, ARHGAP26, ARHGAP31, ARHGAP5, ARHGEF3, ARHGEF33, ARMH4, ASB4, ASPH, ATL2, ATP2A2, ATP2A3, ATP2B2, ATP6AP1L, B3GNT5, B4GALNT3, BCAR1,
BCL11A, BDNF, BEAN1, BMP8A, BMP8B, CA7, CA8, CA9, CABP2, CACNA1G, CACNB2, CALB1, CALB2, CALM2, CALM3, CAMK2A, CAMK4, CASQ2, CCK, CCNO, CD28, CD70, CDC20, CDR1, CEP126,
CEP72, CEP76, CERK, CHN2, CHRDL1, CHST7, CHST8, CLMN, CLSTN2, CMYA5, CNTN3, CNTNAP4, CNTNAP5, COL18A1, COL5A1, CORIN, COX4I2, COX6B2, CPEB1, CPSF4L, CREG1, CYTH3, DAGLA, DAP, DBNDD1,
DGKG, DGKH, DGKZ, DLG2, DNER, DOC2B, DPP10, DPY19L3, DUSP4, DYRK3, EBF2, EPOR, EPS8L2, ERG28, ERP29, ESPN, ETV1, ETV4, FAM107B, FAM131B, FAM174B, FAM184B, FAM222A, FAM78B, FAR2,
FBLN7, FBXL22, FGD3, FGF11, FGF7, FOXS1, FRMPD3, FUT2, FUT2BP, GABBR1, GABBR2, GAL3ST3, GARNL3, GAS7, GCHFR, GDF11, GNAO1, GNG13, GP1BB, GPAT2, GPR26, GPR63, GRID2, GRID2IP, GRIK1,
HES3, HK2, HMCN1, HOMER3, HPCAL1, HRH3, HTR1B, ICMT, ID2, IGFBP5, IL20RB, IL22, INPP4A, INPP5A, INSYN1, IPCEF1, ITGB1BP1, ITPKA, ITPR1, JAML, KALRN, KCNA6, KCNAB1, KCNC3, KCNG4,
KCNH3, KCNIP1, KCNIP4, KCNK10, KCNMA1, KCNMB4, KCNV2, KCTD12, KITLG, KSR2, LARGE1, LDOC1, LHPP, LHX1, LHX5, LINGO3, LRP8, LRRFIP1, LRRTM3, LYN, MDFI, MLPH, MPRIP, MPZL3, MTSS1,
MYCL, MYCLP1, MYO10, MYO15A, NAB2, NCALD, NECAB3, NEK2, NELL1, NEXN, NLRP10, NOG, NPR1, NPTX1, NPTXR, NPY, NR0B2, NSG1, OLFM3, OPN3, OSTN, OTOA, PCDH20, PCDHAC1, PCP2,
PCP4, PCSK6, PDE5A, PDE9A, PKP3, PLCB3, PLEKHD1, PLPP6, PLPPR5, PLXDC1, POLR3K, PPM1J, PPP1R16B, PPP1R17, PPP4R4, PRKCG, PRKG1, PRMT8, PSD2, PTCHD4, PTPRM, PTPRR, RAB3D, RAG1, RASAL1,
RASL11B, RBFOX1, RD3L, RDH11, REEP2, RGS8, RHOBTB2, RMDN3, RNF19B, RORA, RORC, RSPO3, RTEL1, SAMD8, SATB2, SBK1, SELENOS, SEMA7A, SEPTIN11, SH2D4B, SHANK2, SHISA6, SLC16A14, SLC16A6, SLC1A6,
SLC20A1, SLC38A8, SLC41A3, SLC5A1, SLC9A3, SLITRK4, SMPX, SPAG5, SPNS2, SPRY3, SPTBN2, SPTSSB, SRL, ST18, STAC, STAP2, STIL, STK17B, STRIP2, STRN3, SYBU, SYCP1, SYT6, TAFA3, TEX261,
TMEM200B, TMPRSS2, TNC, TPM2, TRABD2B, TRAPPC5, TRIM62, TRPC3, TSPAN11, TTLL5, TUBA8, UBASH3B, UTS2, WASHC2A, WASHC2C, WIZ, WNT3, WSB2, XK, YWHAH, ZBTB46, ZDHHC14, ZNF385C

Gene list: Down-regulated Genes In Cerebellum Of ATXN1[82Q] Vs WT Mice GSE108255
Study: GSE108255
